# CPC014 SKB 24H-l469480-10.0

Organism: Homo sapiens
Source: Enrichr library LINCS L1000 Chem Pert
Set type: genes differentially expressed after treatment with a drug or compound
Resource: https://clue.io/

Up-regulated or higher (20):
- AAGAB (alpha and gamma adaptin binding protein)
- ADAMTS8 (ADAM metallopeptidase with thrombospondin type 1 motif 8)
- ADGRB3 (adhesion G protein-coupled receptor B3)
- AOAH (acyloxyacyl hydrolase)
- APIP (APAF1 interacting protein)
- APRT (adenine phosphoribosyltransferase)
- ASMT (acetylserotonin O-methyltransferase)
- ATXN7L1 (ataxin 7 like 1)
- BAZ1B (bromodomain adjacent to zinc finger domain 1B)
- BCAT1 (branched chain amino acid transaminase 1)
- BNC2 (basonuclin zinc finger protein 2)
- CACYBP (calcyclin binding protein)
- DCTN1 (dynactin subunit 1)
- DEXI (Dexi homolog)
- FZD1 (frizzled class receptor 1)
- GLP1R (glucagon like peptide 1 receptor)
- HRH3 (histamine receptor H3)
- NR2E3 (nuclear receptor subfamily 2 group E member 3)
- PVR (PVR cell adhesion molecule)
- TP53BP1 (tumor protein p53 binding protein 1)

Down-regulated or lower (32):
- AKAP13 (A-kinase anchoring protein 13)
- APMAP (adipocyte plasma membrane associated protein)
- APOA1 (apolipoprotein A1)
- ARG1 (arginase 1)
- ATG9A (autophagy related 9A)
- ATP2A3 (ATPase sarcoplasmic/endoplasmic reticulum Ca2+ transporting 3)
- ATP2B2 (ATPase plasma membrane Ca2+ transporting 2)
- CACNA1G (calcium voltage-gated channel subunit alpha1 G)
- CACNA1I (calcium voltage-gated channel subunit alpha1 I)
- CD163 (CD163 molecule)
- CDC14B (cell division cycle 14B)
- CENPC (centromere protein C)
- COPS7B (COP9 signalosome subunit 7B)
- COX7C (cytochrome c oxidase subunit 7C)
- CPA2 (carboxypeptidase A2)
- CYTH1 (cytohesin 1)
- DSP (desmoplakin)
- ELK4 (ETS transcription factor ELK4)
- ENPP1 (ectonucleotide pyrophosphatase/phosphodiesterase 1)
- HLA-DRA (major histocompatibility complex, class II, DR alpha)
- KRIT1 (KRIT1 ankyrin repeat containing)
- LHCGR (luteinizing hormone/choriogonadotropin receptor)
- MLN (motilin)
- MPZL1 (myelin protein zero like 1)
- NR4A2 (nuclear receptor subfamily 4 group A member 2)
- NR4A3 (nuclear receptor subfamily 4 group A member 3)
- NUMA1 (nuclear mitotic apparatus protein 1)
- OPLAH (5-oxoprolinase, ATP-hydrolysing)
- PCBD1 (pterin-4 alpha-carbinolamine dehydratase 1)
- PPP1R7 (protein phosphatase 1 regulatory subunit 7)
- PTMA (prothymosin alpha)
- TAOK2 (TAO kinase 2)
